# BD-34-PN26_10uM

Organism: Homo sapiens
Source: Harmonizome dataset NIBR DRUG-seq U2OS MoA Box Gene Expression Profiles
Set type: drug perturbation
Association: gene-drug perturbation associations by differential expression of gene following drug perturbation
Measurement: gene expression by RNA-seq

Dose=10uM (Novartis)

Increased expression (6):
ROMO1, RPS14, RPL38, RPS27, RNF223, RPL37A
